# GMX-1778

Organism: Homo sapiens
Source: Enrichr library LINCS L1000 Chem Pert Consensus Sigs
Set type: genes differentially expressed after treatment with a drug or compound
Resource: https://maayanlab.cloud/sigcom-lincs/#/Download

Up-regulated or higher (247):
ACADVL ADM AIM2 AK1 AKT1 AMIGO2 AMOTL2 ANP32E AOC1 ARG1 ARHGDIA ASL ASMTL ASS1 AURKB AUTS2 AZGP1 BASP1 BCL10 BCL7B BIN1 BIRC5 BLCAP BPGM BSG
C8B CA12 CASP3 CBX1 CCDC85B CCL4 CCNA2 CCND3 CD151 CD248 CDC20 CDK1 CEACAM1 CENPF CENPU CFHR2 CFTR CKB CKS2 CLDN3 CLIC3 CLU COL1A2 COL3A1 COL5A2
CP CPSF1 CPSF4 CRYAB CST6 CST7 CTSD CXCL10 CXCL13 CYP3A5 DDAH2 DDX3Y DEFB1 DEK DEPTOR DLGAP5 DLK1 DNAJB1 DRAP1 DUSP2 E2F2 ECD EFEMP1 EGR1 EGR3
EHBP1L1 EHD1 EIF1AY EIF4A3 EIF5A ELAVL1 ELN EPB41L2 EPHA1 EPS8L2 EZH2 EZR F12 FASN FGB GAL GBP1 GCH1 GINS2 GJA1 GMNN GNB2 GSPT1 GSTM3 GZMB
HBB HBD HEATR1 HMG20B HMGB2 HNRNPL HOXB2 HSPA2 HSPA8 HSPB6 IDO1 IER2 IFITM1 IGFBP2 IGFBP4 INHBB ITGB2 JUNB KDM5D KIF11 KIF21B KLK10 KLK11 KRT14 KRT23
LCN2 LEFTY1 LGALS8 LMNB1 LMNB2 LTF LY6E MAD2L1 MAP1A MCM7 MEN1 MKNK1 MRPL12 MSH6 MYOF NAPA NAV3 NECTIN2 NEDD9 NID2 NNAT NUP88 NUSAP1 NYNRIN PAK4
PARVB PCIF1 PDAP1 PEG10 PEG3 PENK PHLDA2 PIM1 PIMREG PLK1 PPP1R13L PPP2R1A PPP2R1B PRC1 PRKACA PRKCSH PSG5 PSMB3 PSRC1 PTGER3 PTPN2 PUF60 QRSL1 RAB25 RARRES2
RASA1 RASGRP1 RBPMS RELB RELN RGS2 RPA2 RRM2 S100A9 SBNO2 SCEL SCGB1D2 SCGB2A1 SELENOP SEMA3A SERPINA3 SERPINB2 SERPINB9 SF3A2 SHB SLAMF7 SLC12A8 SLC25A4 SLPI SMARCB1
SNRPB SORBS3 SPTAN1 SRC SRD5A1 SSBP3 SUMO3 TACC3 TCF4 TGFB1 THBS1 TIMM9 TLN1 TMEM176A TMEM176B TMEM259 TMPRSS4 TMSB15A TNC TNNT1 TOMM70 TOP2A TPD52L1 TPX2 TRIM28
TTK TUBA4A TUBB TUBB3 TUBB4A TUBB4B TUFT1 TWIST1 UAP1 UBAP2L UBE2C UBE2S UCP2 UGCG USP1 USP9Y VCAM1 VPS51 VSNL1 WFDC2 ZNF586 ZYX

Down-regulated or lower (245):
EMCN, IMPA1, EVI2A, GHITM, EXOSC8, SLC4A4, MYLIP, ADIRF, IDH1, S100P, TGFA, FEZ1, LPXN, AKR1C2, SDCBP, AKR1C3, PLAT, TSPAN7, BHLHE40, CSGALNACT2, MLLT10, RRAGD, FABP5, RPS27L, MGP,
ERG, HADHB, LRP4, NPC1, TMEM230, RADX, UFM1, SC5D, PLN, MMP1, MSMO1, ATP6V1G1, GDF15, DYRK3, ACAT2, RNF128, POSTN, SERINC5, BAALC, CDKN1A, CD36, TPP1, ABHD4, CTSK, DKK3,
SMARCA2, M6PR, SERPINI1, HSPA13, SESN1, LARP6, HTR2B, ACP5, UAP1L1, TRAM1, PRKACB, ABHD3, TRIM9, MTMR11, RRS1, CLEC2B, PGC, CNIH3, DRAM1, NRP1, CDC14B, MGAM, ELF1, PRUNE2, RCN2,
MAFB, CEACAM6, NTRK2, SLC6A14, LMO4, STOM, LYST, NOAZFP, GNG11, LY96, PLPP1, FHL1, DDIT3, IRAK3, PMEPA1, ATF3, HSD17B11, PLPP3, PMAIP1, ENOPH1, MXI1, AKR1C1, OSTM1, NID1, RRAGC,
EMC3, CHKA, PCDH9, PPP1R3C, LAMP1, VGLL4, PDE10A, ADO, BTG3, SPINK1, CSGALNACT1, SNAI2, GNS, SST, PPP2R2B, DEFA5, GPNMB, RNF130, FZD6, HMOX1, KCNJ15, FN1, AKR7A2, SCD, CIAPIN1,
RGS5, PRNP, MPO, KCNJ16, PMP22, TIGAR, GPM6B, SVIL, CRISPLD2, TBX2, DDB2, DSTN, SPART, PHYH, ARL6IP5, RNF6, ATP6V1C1, TPSB2, LGALS1, SPG11, MMP3, CPE, PLEKHA5, CANX, GNAQ,
CDH5, GOLGA8H, SPARCL1, CCNG2, GATM, AQP3, TFPI, PGF, TMT1A, FABP4, CCDC92, ARG2, ZCCHC24, NMRK1, SLC7A11, CLIC4, ASAP2, RBMS1, TSC22D3, TRIB3, TMED2, DENND5A, C1S, EDEM1, HTATIP2,
NUPR1, DUSP3, S100A10, IFNGR1, COPS7A, MACF1, TNFAIP6, YBX3, RETREG1, SEMA6A, SAXO6, REG1A, ADGRL4, PARP2, FRY, GNAS, ABCC5, PCSK1, HEXA, IDI1, DDIT4, MAP1LC3B, CD93, SLC18A2, PTPRE,
MLLT11, INAVA, QPRT, ZMAT3, GEM, FGFR1, A2M, FNDC3A, PNMA1, CXCL14, ASPN, GNPDA1, BHLHE41, MYH11, STAM, CGRRF1, CRISP3, CHPT1, NPC2, EDN3, DLX2, BDH2, CXADR, PDIA3, SKAP2,
MAOA, PDGFC, SATB2, HERPUD1, ID3, PTPRM, HACD1, PLCB1, LMO2, ASAH1, IFI16, INSIG1, PDZD2, PRDX3, ABCG2, COL15A1, MSLN, PTER, OAT, PTN
